Set: CPC015 MCF7 24H-pregnenolone succinate-10.0
Species: Homo sapiens
Database: Enrichr library LINCS L1000 Chem Pert
Set type: genes differentially expressed after treatment with a drug or compound
Resource: https://clue.io/

Up-regulated or higher (23):
NAXD CDKN2A ARRB2 ADCY2 ZRSR2 ARID4A ASRGL1 CPNE6 CA12 CLCN7 CA5BP1 CCDC81 NUDCD3 BAHCC1 DKFZP434A062 ZNF93 ARHGAP28 SLC27A3 ZNRF4 FSD1 ZNF839 ZNF84 DBP

Down-regulated or lower (17):
- ACTL7A (actin like 7A)
- ADRA2A (adrenoceptor alpha 2A)
- AFF1 (ALF transcription elongation factor 1)
- ANK1 (ankyrin 1)
- ARPP19 (cAMP regulated phosphoprotein 19)
- ATP5PO (ATP synthase peripheral stalk subunit OSCP)
- BCL2L10 (BCL2 like 10)
- CDC14B (cell division cycle 14B)
- CSNK1A1 (casein kinase 1 alpha 1)
- ERG28 (ergosterol biosynthesis 28 homolog)
- FEZ2 (fasciculation and elongation protein zeta 2)
- GAL (galanin and GMAP prepropeptide)
- GINS3 (GINS complex subunit 3)
- ITCH (itchy E3 ubiquitin protein ligase)
- KCNJ1 (potassium inwardly rectifying channel subfamily J member 1)
- POU3F1 (POU class 3 homeobox 1)
- PRKCI (protein kinase C iota)
